Organism: Homo sapiens
Source: Harmonizome dataset LINCS L1000 CMAP Signatures of Differentially Expressed Genes for Small Molecules
Set type: small molecule perturbation
Association: gene-small molecule associations by differential expression of gene following small molecule perturbation
Measurement: gene expression by L1000 assay

Increased expression (33):
- CORO1A (coronin 1A)
- PLVAP (plasmalemma vesicle associated protein)
- ROBO1 (roundabout guidance receptor 1)
- FN1 (fibronectin 1)
- GAS6 (growth arrest specific 6)
- CEP15 (centrosomal protein 15)
- PTPRK (protein tyrosine phosphatase receptor type K)
- CD40 (CD40 molecule)
- IGHM (immunoglobulin heavy constant mu)
- NCAM1 (neural cell adhesion molecule 1)
- IGKV4-1 (immunoglobulin kappa variable 4-1)
- SPRY1 (sprouty RTK signaling antagonist 1)
- MYBPC2 (myosin binding protein C2)
- CD93 (CD93 molecule)
- RND3 (Rho family GTPase 3)
- 1060P11.3
- GJA1 (gap junction protein alpha 1)
- RGS5 (regulator of G protein signaling 5)
- BID (BH3 interacting domain death agonist)
- EDN1 (endothelin 1)
- ADGRL4 (adhesion G protein-coupled receptor L4)
- CAV1 (caveolin 1)
- TGFB3 (transforming growth factor beta 3)
- RNASE6 (ribonuclease A family member 6)
- IGHD (immunoglobulin heavy constant delta)
- ADGRF5 (adhesion G protein-coupled receptor F5)
- NBL1 (NBL1, DAN family BMP antagonist)
- CD24 (CD24 molecule)
- MLPH (melanophilin)
- LUM (lumican)
- PECAM1 (platelet and endothelial cell adhesion molecule 1)
- HDAC9 (histone deacetylase 9)
- RBP1 (retinol binding protein 1)

Decreased expression (51):
AKR1C3 ANKRD10 AQP3 ARL6IP5 ATP1B1 ATP5MC3 ATP6AP2 BASP1 BST2 CHPT1 CMAHP CRK DLD DMXL2 ECI2 ELP1 ETFA GLRX GNAS GPATCH8 LUC7L3 LYPLA1 MAPK6 MYC MYCBP
NFKBIA PCLAF PGAM1 PKM PRDX1 RAB1A RAB9A RAPGEF2 RCN2 RFX5 RPS27L SDHB SELENOT SKP1 SLC1A1 SLC39A6 SLIRP STXBP1 SUB1 TM2D1 TNFRSF10B TNFSF10 TSPAN3 TYMS UBE3C
XPO7

Gene set: BRD-K05326558_2-(1,3-Dimethyl-2,6-dioxo-7-propyl-2,3,6,7-tetrahydro-1H-purin-8-ylsulfanyl)-N-(4,5,6,7-tetrahydro-benzothiazol-2-yl)-acetamide_VCAP_6.0_h_10.0_um
